# PTHLH siRNA human GSE4292 sample 465

Organism: Homo sapiens
Source: Enrichr library Gene Perturbations from GEO
Set type: genes differentially expressed after knockdown, knockout, mutation or overexpression of the named gene
Resource: http://www.ncbi.nlm.nih.gov/geo/

Up-regulated or higher (521):
PSAT1, VAPA, PTGES, CDC123, NOP10, EIF1, EIF5, GLO1, HMGB1, TBCB, ATP6V0B, RPL6, GDI2, TMA7, SEC61B, CD63, MDH1, SNRPB, ARL6IP1, CAMLG, TXNL1, ERH, PSMD4, AHCY, HMGN4,
RPL8, PDCD10, CYCS, ECHS1, SEC31A, EIF4B, CYC1, CMPK1, SLC38A2, DDIT4, LGALS3, UQCRC1, PFN2, H2AZ1, ALDH2, GPX4, CTNNB1, BASP1, AKR1B1, RLIM, LAPTM4A, DRG1, PFDN2, VTI1B, MAPK1IP1L,
CUTA, QARS, GDF15, CST4, HIF1A, IFITM3, HLA-C, PRCP, HSP90AB1, CTNNAL1, CDCP1, REXO2, RTN4, NONO, RPL21, CALM2, MAP1LC3B, MORF4L2, NDUFAB1, RPL15, C1QBP, PRDX6, NPM1, RBX1, GNG5,
GBE1, RPL13AP6, BSG, TTC19, IER2, NARS1, LASP1, MMADHC, IGFBP7, ATP5MG, ARF6, RPS20, ANXA5, CIRBP, FBL, SEC11A, TRIB3, XRCC5, RPS25, EIF2S2, DAD1, UQCRQ, MGAT4B, ATP5F1B, NDUFS5,
COX7A2, RPS6, OARD1, SERPINH1, OLA1, SFPQ, TSPO, DIABLO, CCT3, CKS2, COX8A, KARS1, CCNB1IP1, GABARAPL2, ATF4, FTH1, TMSB10, GARS1, TAF10, PTS, PSMD6, NDUFB1, YWHAB, PNRC2, GHITM,
NAMPT, CNBP, PPP2CA, KPNB1, YWHAQ, HNRNPH1, DCTD, PTDSS1, HLA-A, RPL34, HDAC1, UBE2E1, GRN, PPIB, HYOU1, HSPD1, S100A10, NME1-NME2, SMC4, TRIM28, HNRNPA1P10, HSPB1, PCNP, CCNI, SRP9,
SCRN1, DHX15, RPL35, NACA, SSR2, PSMD14, DYNLRB1, TMEM43, EDIL3, UBE2C, EIF3K, TMEM147, ARF4, PMAIP1, CD9, AASDHPPT, STRAP, CDK5RAP3, DLST, TRMT112, APEX1, DUT, TIMP1, RPL10A, SNRPE,
ALDOA, EMP3, GPX1, EIF3CL, IMMT, MAGEA6, NELFE, HNRNPAB, PHLDA1, MATR3, NDUFAF3, RPL13A, NAP1L1, YBX1, TIMM8B, RHOA, RPL12, SRSF1, PRSS23, BZW1, POMP, UQCR10, TMEM126B, CCNH, MEA1,
SRSF2, ETFB, PSAP, SKP1, CYBA, RNH1, RPS12, TMEM59, PNMA1, RBMX, F2RL1, PDGFC, PRMT1, SLC25A5, IDI1, KLHDC2, NDUFA13, SAT1, RTRAF, NSA2, RPL19, RPSA, PRDX1, HSPA8, RAN,
ADORA2B, TMEM14B, TPBG, MIR1244-3, PABPC3, RHOC, GCSHP5, ATP1A1, HNRNPK, ZNF146, EEF1B2, DDX47, RPL7A, TAF9, HLA-G, RSL24D1, CCT2, HPCAL1, LEPROT, MARCKSL1, SHMT2, NGRN, MYL6, HIGD2A, PGAM1,
PTGES3, MOAP1, PPIA, RPS28, DDX39B, CAPRIN1, PLP2, EIF3M, MXRA7, SPRY2, TPX2, PHB2, RPL29, AP2M1, RPL9, UBA52, MACROH2A1, ATIC, CIAO2B, RPN2, CCNB2, CDK1, SLC25A6, ATP5PF, PABPC1,
RPS3A, RPS19, RBCK1, SPCS1, EIF6, TMEM258, RPL18, EIF3E, RPL24, NDUFC2, RPS8, PTTG1IP, MTCH1, DDX1, RPS14P3, CEBPB, PMPCB, GTF3A, RNF187, CDH11, NUCLEOLIN, CSNK2B, RPL36, UBE2M, SLIRP,
EIF4G2, EIF1B, RUVBL2, DUSP5, RPS9, UQCRFS1, RBBP7, CARS1, ACAT1, RBM39, B2M, VPS51, UBE2N, SNRPF, PTP4A2, AMIGO2, PPP1CA, PSMC3, ARPC3, ATP5PB, EEF1G, NFE2L2, IER3, PRPF8, YWHAE,
PPP1R15A, SUMO2, DNTTIP2, BANF1, ARL6IP5, UBE2D3, S100P, RPL13, EIF4A1, PIGT, COX7C, HINT1, CERS2, TMEM230, PTTG1, DDX5, TRMT5, TCEA1, EIF4A2, ATP6V1G1, EMG1, RPLP1, SPINT2, SDCBP, PPP1CC,
OXSR1, CCT5, COMMD3, TMEM123, HAX1, CSE1L, PSMA6, RPS26, RABAC1, TPI1, HSD17B12, HUWE1, RPL28, PSMB1, RCN1, DKK1, SCD, TOMM7, PFDN5, PLAU, COX7B, NDUFV2, YARS1, IARS1, DHCR24,
FNTA, CLDND1, RPL7, POLR1D, HMGN1, GTPBP2, ANP32B, UQCRH, EFR3A, DSTN, NDUFC1, RAB6C, BTG1, DYNLL1, CCT7, PKM, UQCRB, BAG6, EIF3L, HLA-B, SRSF3, NOP53, LTBP1, DEK, CLIC1,
HSPA5, TYMS, RPL27, PYGB, COX6A1, SLC1A5, POLR2G, PFN1, TNFRSF12A, VPS26A, NT5E, CMTM6, UBE2E3, CDKN3, S100A6, BEX3, ATP5F1A, H1-10, NUSAP1, PSMB5, UXT, ERP29, HSD17B11, MAPRE1, BUB3,
CCNB1, H3-3B, JAG1, TAGLN2, UBA1, TARS1, SLC35F2, CBFB, RPS27A, PCBP1, DNAJC15, KRT81, VIM, USP1, LDHB, RPL39, ETF1, COXFA4, NHP2, VPS35, RPL14, ATP6V0D1, LAMA5, HSPA9, RPLP0P6,
RACK1, RPL17, PYGL, ATP5F1E, SLC25A3, FAU, UBE2S, CDK4, ODC1, HMGB2, RPL3, MYOF, CCT4, BABAM1, PARK7, PSMB6, RAB13, IDH1, UBB, PGK1, ANXA1, XPOT, SINHCAF, HNRNPA2B1, SNAPC1,
NCOA4, DRAP1, PSMA5, RPS15A, METTL5, H1-0, PPA1, TKT, RAB5IF, DUSP6, LGALS1, DDX10, CD81, DBI, TSC22D1, HIGD1A, SARS1, NBPF10, CNIH1, VDAC2, NPTN, CANX, MIF, APLP2, RPS27,
RPS7, EEF2, SRP14, C11orf58, RPLP0, RPL5, U2AF1, BLOC1S5, HERPUD1, IMPDH2, CLIC4, IGFBP4, NDUFS3, FIBP, NPC2, EIF3I, IRAK1, PRNP, HMGN2, AP2S1, RPS5

Down-regulated or lower (79):
RPL37A, HYI, RPS3, MT2A, CHRDL1, RPL36A, TOMM40, WDR6, MAPK6, RPS23, GLRX, DDX21, MT1E, MYL12B, MT1G, CORO1C, RPL31, HSP90AA1, RPS16, KDELR2, ANXA6, RPS18, PALM2AKAP2, MT1H, PSMB4,
TFRC, METTL9, GSTO1, KISS1, TOMM34, COX6C, AOX1, AXL, RPS11, EIF5A, LOC100505584, PEA15, EEF1A1, RPS13, ANXA2, RPL41, MT1X, ITGA6, ATP5PD, ACTB, FTH1P5, CAP1, RPL18AP3, ACTG1, GAPDH,
MT1F, RPS17, ACLY, IFRD2, RPLP2, SRGN, CCN1, LOC100507328, MMP1, RPS29, RPL38, RPL27A, TUBA1C, SUMO4, ATOX1, CALR, RPS4X, FSTL1, UBC, RPL37, HMGA1, RPS24, RPL23, RPL23A, RPL30,
RFTN1, LCP1, FTL, TPD52L2

Study: GSE4292
